TSPAN3
Homo sapiens, CM4AI KOLF21J CRISPRi Gene Perturbation Atlas, Harmonizome

Up-regulated genes (226):
A3GALT2, ABCA13, ABCB11, ABLIM3, ADAD2, ADAMDEC1, ADD2, ADGRG1, AGR2, AKNAD1, AKR1B15, AKR1D1, ALDOB, ALOXE3, ANKRD22, ANKRD55, ANXA3, AOC1, APOA5, AQP9, ARHGAP15, ARID3C, ARSF, ASAP3, ATP6V1G1,
C10orf67, C3orf49, C9, CACNA2D2, CASP4, CASP7, CCDC38, CCDC61, CD48, CFAP251, CHGA, CHST15, COL17A1, CPLX4, CRACDL, CRH, CRYBB2, CSKMT, CSNK1A1, CSTL1, CTXND2, CX3CL1, CXCL11, CYP2A6, DDIT4,
DEFB1, DMRT1, DMRTC1, DMTN, DYNC1LI1, EBF4, ENTPD3, ESPNL, ETV2, EZHIP, F5, FAM168B, FAM209B, FAM240A, FCHSD1, FPR1, FUT6, GABRA6, GALNT17, GASK1B, GATA2, GC, GDNF, GH1, GJA10,
GJC2, GNRH1, GPR101, GPR37L1, GREP1, GRXCR2, H3-5, H4C14, HACL2, HAO2, HELT, HLX, HNF4A, HOXD1, HSFX4, HTR1B, HTR4, IDI2, IFI35, IL12B, IL17D, IL1B, IMMP1L, IQCF2, IRAG1,
IVNS1ABP, KIF12, KLF2, KLF4, KMT2B, LMOD3, LOC122455342, LORICRIN, LRIT3, LRRC32, LRRC71, MAB21L3, MAP2K4, MEPE, MIP, MISFA, MOV10L1, MPC2, MPP1, MRPS18C, MS4A14, MUC22, MYL3, NCKAP5, NEIL3,
NOC2L, NTN5, NTRK1, NUGGC, NUMB, NUTM2G, OBSCN, OGG1, OLFML2A, OR1R1, OR4E2, OR56B1, OR5V1, P2RY13, P3H4, PADI1, PCDH12, PCDHGC4, PCED1A, PGM5, PHOSPHO1, PHOX2A, PITX2, PNLIPRP1, PNLIPRP2,
POLDIP3, POTEF, PRMT3, PRP4K, PRSS33, PRSS57, QNG1, QRICH1, RAB24, RANBP3L, RIMBP2, RLBP1, RNF113B, RNF222, RTP3, SCML4, SCRT2, SERINC4, SETSIP, SFXN4, SLC16A2, SLC22A25, SLC23A1, SLC36A1, SLC39A12,
SLC7A4, SMNDC1, SMPD1, SPMIP3, SPRN, SRGN, ST18, ST6GALNAC1, ST7L, STAT5B, STIM1, STPG3, STX1A, SULT1E1, SZRD1, TAC4, TADA2B, TAT, TBPL2, TBX1, TCF7L1, TCIM, TECRL, TEX38, TFRC,
TIGIT, TLR4, TLR7, TLR8, TMEM150B, TMEM222, TMEM235, TMPRSS11F, TPCN1, TRAF6, TSSK4, USP45, VRK2, WFDC10A, XPO7, XRCC5, XYLT2, ZC3H11D, ZCCHC3, ZER1, ZNF467, ZNF596, ZNF648, ZNF843, ZRANB1,
ZWINT
